GSE129241 3 V 6 VALPROIC ACID HUMAN
Homo sapiens, Enrichr library RummaGEO DrugPerturbations 2025

Study: GSE129241
Set type: genes differentially expressed after treatment with a drug or compound
Resource: https://rummageo.com/

Up-regulated or higher (581):
AASS, ABI3BP, ACOXL, ACSS3, ADAMTS12, ADAMTS15, ADAMTS20, ADAMTS3, ADAMTS6, ADAT3, ADGRV1, ADRB2, AGBL2, AKAP7, AKR1C3, ALPK3, ALPL, ALX1, AMIGO2, ANKRD34B, APCDD1, ARHGAP11A, ARHGAP31, ARHGEF26, ART5,
ASCL1, ASCL2, ASPM, ATP6V1C2, B2M, B3GNT9, BARD1, BARX1, BCKDHB, BCL11A, BCL6B, BIK, BIRC5, BMP4, BMP5, BRCA2, BSPRY, BTN1A1, BTN2A2, BUB1B, C12orf60, C16orf46, C1orf226, C1orf53, C1QTNF2,
C6orf141, C6orf52, C7orf57, C8orf88, CA4, CALCB, CAVIN3, CCDC150, CCDC152, CCDC169, CCDC169-SOHLH2, CCNJL, CCNO, CD1D, CD226, CD72, CD82, CD9, CD99, CDC45, CDCA4, CDCA7, CDCA7L, CDH6, CDK2,
CDKN2A, CENPE, CENPK, CENPW, CEP152, CFAP144, CFAP77, CFAP95, CHCHD5, CHMP4C, CHP2, CHST9, CIMAP3, CKAP2L, CKM, CLDN10, CLDN11, CLDN5, CLDN7, CLEC4G, CLIC6, CMTM7, CNFN, CNTNAP3, CNTNAP3B,
COL11A1, COL14A1, COL2A1, COL4A6, COL8A2, COL9A1, COLEC12, CORT, CPED1, CPM, CPVL, CRABP1, CRYBA4, CSPG4, CSRP2, CTNNA3, CTSC, CTSV, CXCL6, CYB5R2, CYP27A1, CYP39A1, CYYR1, DAW1, DBX1,
DENND2C, DEPDC1, DEPDC1B, DERPC, DHRS12, DKK1, DKKL1, DLEU7, DLGAP5, DLX4, DLX5, DMRT3, DMRTA1, DNAAF4, DNAJC25-GNG10, DPH6, DPP10, DPPA4, DRAM1, DSG2, DTL, E2F1, E2F2, ECHDC3, ECT2,
EDNRB, EEF1AKMT4, EFCAB10, EFNA4, EGR3, EMILIN2, EMX1, EN1, ENPP2, ENPP6, EOMES, EPHA2, EPHB4, EPHX3, ERBB4, ESAM, ESCO2, ESPL1, ETV1, EVX2, EXO1, EXPH5, F2RL1, FABP7, FAM111B,
FAM181B, FAT2, FAXDC2, FBLN2, FBXL7, FGF19, FGF8, FGFR2, FHAD1, FLVCR2, FOLR2, FOXA1, FOXC1, FOXD1, FOXD2, FOXD3, FOXE1, FOXF1, FOXF2, FOXL2, FOXM1, FOXP2, FPGT, FREM2, FRK,
FZD10, GALNT10, GALNT5, GAS1, GATA3, GATA4, GATA5, GDA, GDF6, GDF7, GFI1, GFRA3, GGACT, GGH, GJA3, GLI2, GM2A, GMNC, GNG11, GNG12, GNG8, GOLGA6L10, GPC3, GPR160, GPR4,
GPRC5A, GPSM2, GPX8, GRAMD1C, GREM1, GSDMD, GSTP1, H1-3, H2AC11, H2AZ1, HAND1, HAND2, HAUS4, HES6, HEYL, HLA-DQB2, HLA-G, HMCN1, HMG20B, HMGA2, HMX3, HNRNPA1L3, HOXA10, HOXA7, HOXA9,
HOXB1, HOXB13, HOXB4, HOXB6, HOXB7, HOXC10, HOXD10, HPGD, HROB, HSD17B11, HTR1D, ICAM1, IFI44L, IFITM3, IGFBP2, IGFBPL1, IKZF1, IL12A, IL18R1, IMPA2, IMPG1, INAVA, ITGA4, ITM2A, IZUMO1,
KBTBD3, KCNE1, KCNJ2, KCNJ8, KCNK15, KCNK5, KCNV1, KIF11, KIF18A, KIF18B, KIF20A, KIF24, KIFC1, KLF5, KLHL14, KNL1, KRT19, L1TD1, LAMC3, LAPTM4B, LARGE2, LDLRAP1, LGR5, LINGO2, LIPT2,
LMNB2, LMO2, LMX1A, LMX1B, LPAR4, LRAT, LRIG3, LRMDA, LRRC32, LRRC61, LY75-CD302, LYPD3, LYPD6, LYPD6B, MALL, MAP1LC3C, MARVELD3, MC5R, MCM3, MCOLN2, MCOLN3, MDFI, MDFIC, MED11, MEOX1,
METTL25, MFAP2, MFNG, MGST1, MICA, MICB, MIS18BP1, MKI67, MKX, MMP12, MMRN1, MND1, MNX1, MOB3C, MOCOS, MOXD1, MRO, MS4A6A, MSX1, MSX2, MT1X, MTFP1, NAGS, NBPF10, NBPF14,
NCAPH, NCCRP1, NDC80, NDE1, NDNF, NEK2, NEUROG1, NKX2-6, NKX3-2, NMU, NOSTRIN, NOTCH2NLB, NOX4, NPC2, NPR1, NPY, NPY1R, NRGN, NSUN7, NTF3, NUP62CL, OCA2, OIP5, OLFML2A, OLFML3,
OLIG3, OTOGL, PACSIN3, PALD1, PAQR5, PAX1, PBK, PCDH18, PCDH20, PDE3A, PDGFC, PDGFD, PDGFRA, PDIA5, PDIA6, PDK4, PDPN, PENK, PGCKA1, PGM2, PGM5, PHOSPHO2, PIK3R5, PIP5K1B, PITX3,
PKM, PKN3, PLAC9, PLAU, PLAUR, PLEKHA4, PLEKHF2, PLEKHG6, PM20D1, PMAIP1, PMEL, PMP22, POLR3G, POU3F4, POU5F2, PPIC, PPP1R13L, PPP1R1B, PPP1R42, PRELID2, PRKG2, PROCR, PROSER2, PRR15, PRR16,
PRR5L, PRRX2, PRSS35, PRX, PSMB8, PTF1A, RAB20, RAB34, RAB38, RAD51AP1, RAD51B, RARRES2, RASEF, RASL11B, RASL12, RASSF10, RASSF3, RASSF9, RAX, RBM43, RBM47, RBP7, REEP6, REM1, RERG,
RGS5, RGS9BP, RHBDF2, RIBC2, RILPL2, RIPK4, RMI2, RNF183, RORA, RSPO1, RTKN2, RUMY1, S1PR5, SAMD13, SATB2, SCGN, SCN4A, SFRP2, SGO1, SHCBP1, SIGLEC10, SIX2, SKA1, SKA3, SLC25A37,
SLC2A12, SLC38A3, SLC38A4, SLC39A8, SLC45A3, SLC4A11, SLC7A10, SLC7A2, SLC8B1, SLCO4C1, SLFN12, SLFN13, SLN, SMAGP, SMPDL3B, SOST, SOSTDC1, SP5, SP8, SP9, SPAG6, SPC24, SPINK2, SPTLC3, SRL,
SSC4D, STAT4, STEAP1, STON1-GTF2A1L, SULT1C4, SULT2B1, SUSD3, SYDE2, SYTL3, SYTL4, TAC3, TAFA4, TAL2, TBC1D8B, TCAF2, TDO2, TDRD10, TEAD2, TEAD4, TESC, TFPI2, TGIF1, TGIF2, THAP1, TJP3,
TLL2, TMEM144, TMEM200B, TMSB15B, TMSB4X, TMT1A, TNFRSF10D, TNFRSF11A, TOP2A, TOX, TPBG, TPTEP2-CSNK1E, TRABD2B, TRAM2, TRH, TRHDE, TRIL, TRIM5, TRIM59, TRIM6-TRIM34, TROAP, TRPM5, TSHZ2, TSPAN12, TTPA,
TYMS, UGT3A2, UHRF1, USP18, UTF1, VAX2, VDR, VSIR, WDR93, WIF1, WLS, WNT1, WNT2B, WNT3A, WNT8B, XK, XKR5, ZCWPW2, ZIC1, ZIC3, ZIC5, ZMAT4, ZNF100, ZNF350, ZNF488,
ZNF559, ZNF626, ZNF718, ZNF888, ZNF90, ZWINT

Down-regulated or lower (129):
ADGRB1, AKAP12, AKAP6, ALPP, ANK2, APBA1, APOA4, ARHGDIG, ATP1A3, ATP9A, BEST4, BRSK1, BTBD8, CACNA1B, CADM3, CALHM1, CAMK2A, CAMK2B, CAMK2N1, CASKIN1, CELF3, CHD3, CHD6, CHRNA4, CNTNAP1,
DCLK1, DCX, DNAJB2, DNAJC6, DPYSL3, DYNC1H1, EEF1A2, ELAVL3, ELAVL4, EPB41L1, FABP3, FASN, FBXL19, FGF17, FNDC9, FRMPD4, FUT3, GABRA3, GAP43, GBP2, GNAS, GPAT3, GPR26, GPRASP1, GRIN2D,
GSTM5, GZMB, HCRTR1, HSP90AA1, HSPA6, IFITM10, IGFN1, INA, ISLR2, KCND3, KCNJ9, KCNK4, KCTD4, KIF1B, KIF21B, KIF5A, KRT75, L1CAM, LENG9, LONRF2, LRRC55, MAP1B, MAPT, METAP1, METAP2,
MMP12, MT3, NEFM, NEXMIF, NKX6-2, NMNAT2, NRXN2, NSG2, NYAP1, ONECUT3, OTP, PAFAH1B1, PDIA2, PHOX2B, PIRT, PKD1, PNMA5, PNMA6F, PPP2R2C, PRKACB, PRKAR1B, PRPH2, PRRC2A, RAB6B, RBL1,
RGS11, RNF112, RTN1, RTN4, RTP5, S100A6, SCAMP5, SCG2, SEZ6, SLC4A10, SLITRK3, SPTAN1, SRCIN1, STMN2, SV2A, SYT13, TBC1D3D, TBC1D3G, TCAF1, TH, TLCD3B, TMEM151B, TMEM178B, TMOD2, TRIM67,
TUBB2A, VGF, YWHAG, ZNF248
